CSF3R
Homo sapiens, Harmonizome dataset LINCS L1000 CMAP CRISPR Knockout Consensus Signatures

colony stimulating factor 3 receptor (granulocyte). The protein encoded by this gene is the receptor for colony stimulating factor 3, a cytokine that controls the production, differentiation, and function of granulocytes. The encoded protein, which is a member of the family of cytokine receptors, may also function in some cell surface adhesion or recognition processes. Alternatively spliced transcript variants have been described. Mutations in this gene are a cause of Kostmann syndrome, also known as severe congenital neutropenia. [provided by RefSeq, Aug 2010] (NCBI Entrez Gene Database, 1441)

Link: https://ncbi.nlm.nih.gov/gene/1441
Set type: gene perturbation
Association: gene-gene associations by differential expression of gene A following perturbation of gene B
Measurement: gene expression by L1000 assay

Increased expression (250):
TIMM22, RRAGA, SSBP2, DLK1, IGFBP2, LSM5, ITM2A, METRN, DOK5, FCGBP, PLGRKT, DHRS2, GLIPR1, COL6A3, PTPRD, PEG3, CDH2, HS2ST1, COL1A2, IGFBP5, FAM162A, SCD, GUCY2C, PLIN2, BRCA1,
CDH3, LYZ, SPRY2, ZBTB10, CNR1, PITX3, C1QBP, TMT1A, SERPINE2, MLF1, IKBKE, ELOVL2, CLCA1, TMEM14A, NIBAN1, ADSL, CHEK2, ACAT2, RRS1, PLOD2, TFF3, NPC2, TOX, HEY1, ARID4A,
H2AZ1, AK4, C1orf54, NR2F1, NDUFB6, SEC61G, PSIP1, NAT1, DEFA5, PRPS2, LMO2, PSMB3, ZBTB18, TNNT1, P4HA1, TMEM158, ZSCAN18, GREB1, SELENOW, CKS2, PCSK1, ABHD6, GINS2, TMEM14B, GNAQ,
TREM1, NTS, IRX5, AMD1, MBOAT7, LARS1, ICAM2, ERLIN2, STEAP1, AKR7A2, RFK, MSANTD2, PRPF4, SEC23A, ADAM9, TXNDC9, DSCC1, CNTN1, CHRNA9, CTNNB1, H1-3, ROBO1, FJX1, PLS3, ZNF329,
SPINK4, PLPBP, TNC, POLE2, HTRA1, GOLGA7, NPTX2, STXBP6, IGFBP1, NDP, PLEKHF2, SPC25, EFCAB11, REG3A, MAD2L1, DCXR, CAPN6, MARCKSL1, CTNNAL1, SERPINF1, ADORA2B, FAM131A, SRPX2, SLC25A15, ERAP2,
THBS4, HSDL2, DCP2, SRPX, CNIH1, UBE2V2, PAQR3, AHCY, SORD, COMMD8, MPPED2, FKBP5, AOC1, SHQ1, COLEC11, HOMER1, TRIB2, CREB3L1, PITX1, CNN3, EPHX1, YEATS4, NELL1, NDUFB5, PTP4A2,
GBE1, CFI, TMEM38B, PAK1IP1, CDC37L1, ANXA1, DDX11, MRPL13, AKR7A3, CCL20, H1-4, BMX, EIF5A, HMGCR, RCBTB2, PDE8B, DNAJC15, CSPG5, IL1RAP, ARL6IP1, VAV3, IGFBP4, OLFML3, MAP2K6, DIRAS3,
HAT1, IFT52, NEIL3, MRPS30, PSPH, GPA33, PDE1A, NTAQ1, MGP, GSTM3, TOPORS, OIP5, PPT1, CAAP1, EIF4E, GSTT2, PASK, TUBA1A, TCEAL9, RPA3, ASB13, ZBED8, BPIFA1, PARM1, DARS1,
SNRPG, SHCBP1, SNRPD3, H2AX, MED7, YWHAB, GTPBP8, CASP6, GALNT12, POLB, SAP30, RANBP6, HAUS6, PRKCA, CCNF, TCIM, NUSAP1, FST, MB, RAD51, RNASE1, EXOSC9, POLE3, COPS4, RLN2,
SKIC8, LRRC17, MYL6B, HMGN5, SPARC, AGPAT5, GPM6A, AGPAT1, ATP8B1, MCUB, FNBP1L, LEFTY1, ATP5F1E, NSL1, SRR, SHOX2, CD1E, UBE2C, ARB2A, TPI1, CSTPP1, FKBP10, NEK2, KCTD12, PNMA1

Decreased expression (250):
CA2, AKAP8, DNAJA3, XPO7, KRT14, S100A8, LTF, SLPI, KRT17, HBD, CXCL10, IFI27, PPL, MX1, NFATC3, STK26, CLCA2, NEAT1, KRT7, MYRF, KLF5, MET, AIM2, S100A9, TGM2,
INAVA, IFI44L, SEMA3C, EEF1A2, PERP, RARRES2, NKG7, AHSP, CREB3L2, KRT16, AZGP1, GULP1, TNS3, CALML5, HSPB8, POLR2D, AQP1, CFB, CXCL11, ACTN4, SETBP1, FKBP11, SYNE3, AMOTL2, SLC2A1,
SPRR1B, GZMA, CDC20, LAMB3, SLC39A14, OSBPL10, FLRT3, ARG1, SLC4A1, SNAP25, LAMC2, CRISP3, MCL1, TAP1, CDA, GZMB, HBP1, SERTAD2, RAPGEF2, ZNF185, HTATIP2, TIMP3, EIF2AK2, TUBA4A, AMDHD2,
CXCL9, ALAS2, BPGM, STIP1, CRYAB, DUSP5, BRD4, CCN2, GSTP1, RSAD2, ATF7IP, LYPD3, PLAU, COL4A6, GZMH, RUNX3, STK38, TNS1, JCHAIN, ADIPOR2, FABP4, PRF1, PALLD, PDZK1IP1, NPC1,
CLCA4, SERPINB8, CSK, SLC31A2, IRF8, SIRPA, DNAJC6, MUC5B, BANK1, GREM1, SETD5, UBE2L6, ANXA3, KRT6A, XPC, IFIH1, ENPP2, EGFL6, CDC34, SEC62, XIC, OFD1, PROM1, ADO, SDC1,
NCF2, EZR, ELANE, RPL10, ACSL1, WDR26, RASGRP1, TACSTD2, ARHGEF10, RAB38, PLXNB2, ADAMTS1, MXRA5, HMOX1, ZFP36L2, KRT1, OPTN, CYB5R2, EPS8L2, CEACAM6, TNFRSF10B, MKRN1, IRF9, EPHA2, CEACAM1,
TGM1, FGF13, KLK5, UBA1, TRIM58, ZNF117, CCL8, IRF7, MYC, S100A12, HBB, RHOD, RAB8A, NIT1, SNCA, SERPINB9, RAD23A, SERPINB7, IVNS1ABP, EPB42, OGT, COL4A5, CDKN1A, SPOCK2, BMP2,
SLC2A6, CCL18, SEC24C, TRIB3, CRCT1, FMOD, RHOF, UBE2H, SAMD9, PIM2, SEC14L1, ELF4, ZBED2, PER3, IFIT1, ARHGAP44, SLAMF7, NR4A2, ITIH5, ITGA6, PILRB, TPP1, DMTN, CCR2, ADH1B,
TAX1BP3, TRPM4, CDK5RAP3, LY6E, MMP2, SLC6A14, CHST15, GALNT14, UBR4, FBLN2, SHC1, LRP4, CCL5, PON3, CXCL2, MGRN1, FEZ1, GTPBP2, IL2RB, RBM34, SERPINB5, ISG15, UTRN, CST6, PRDX2,
PKD1P1, RAP1GAP2, PLAAT3, RRAGC, SYT1, CD55, CDIPT, HSPA1A, NVL, MIR22HG, MVP, BICC1, STMN2, UBE2Q1, ISCU, USP18, PIM1, SIRT7, LYST, ID2, RBMS1, CD8A, INHBA, GSAP, IGF2R
